Perturbed factor: RUNX1 (DataSet_01_47)
Species: Homo sapiens
Database: KnockTF
Method: differential expression after knockdown or knockout of a transcription factor or cofactor; direction is not given

Most changed genes, in the source's order (499):
THBS1, STC1, RELN, NTRK1, RDH10, A2M, AQP3, TXNIP, SLC27A2, GZMB, DCSTAMP, ABCB1, IL24, LTBP1, HSP90B1, AKAP12, IL1B, CYB561A3, LYVE1, INHBA, CTSL, TOR3A, TFPI2, ITGAV, TM9SF2,
PRSS3P2, TSPAN5, PRSS1, TMEM63A, TM4SF1, TNFRSF1B, PNOC, NR4A2, NR4A1, AREG, ATP2A2, LY6G6C, LOXL2, ITGA5, CHD4, PTGS1, FLNC, SNORD52, SLC6A6, COL15A1, SLAMF6, PRSS2, PRSS3, PAEP, COL6A3,
BAMBI, TSPAN9, IGF1R, ATP1B3, PI16, UNC5C, SH2D2A, GALNT12, SLC38A2, QSOX1, TMEM87B, IGF2R, ARL6IP1, MR1, DCBLD2, PTPRN, IER3, ULBP2, H4C4, DLK1, H6PD, ZNF672, GUSB, CD69, PDIA3,
SLC45A3, ERV3-1, CFAP161, TINAGL1, VEGFA, CFH, SNORA28, MCAM, SNORD78, LPAR5, ATP2B1, CD44, ERAP1, SLC20A1, CCNL2, MAT2A, FOS, PRF1, FADS3, PCOLCE, ACSL3, ADAMTS3, SNORD59B, TFRC, MCFD2,
TOR1B, LAPTM4A, TNFSF15, BTG2, MSMO1, RNASET2, PDIA4, STOM, VGF, LOXL4, LRP10, ATP1A1, DIAPH1, NOTCH1, KCNK5, LAMB1, AHNAK, TLNRD1, SPARC, ZMPSTE24, NFE2, ARHGAP25, TFPI, MAN1A1, SARAF,
CANX, EGR3, LY6E, ABHD2, TSPAN17, NABP1, LAPTM4B, MINPP1, EPHB6, MFSD1, ITPRIP, VCP, PTPRC, SLC2A3, SSBP3, DHCR24, GALNT4, CMKLR1, EPHX1, TMEM209, SLC16A1, SNORD95, INSRR, PMPCA, SLC18B1,
SLCO2B1, CPT2, CTSC, ADCY6, ATP6V0B, SPRY2, HMGCR, FLT1, RHAG, HSPA5, MADD, SPTAN1, TOR1A, SMPD1, GPAT4, GML, IGFBP5, P4HA2, CRYAB, MIR21, GBA1, PGM2, CTNNB1, STT3B, TXNDC5,
OPHN1, RAET1G, ANTXR2, FYN, SLC35E2A, RNF122, TIE1, LOC647979, STAG3L2, MLEC, CTSB, ATP1B1, CFLAR, DHRS9, ITGB5, STT3A, CD164, TMEM98, RPS5, PPARD, FAM171A1, ITM2B, TRIB1, F11R, HSPA1B,
SPDYC, P3H1, ATP6V0A2, PPM1J, ALG8, NUP188, MCL1, OAF, SCUBE3, FAM43A, ENTPD4, ITGB1, CR1L, SNX19, SERPINB9, PSD4, VCL, ZBED10P, SPOCD1, SH3BP5L, TPCN1, ENDOD1, MGAT5, TM7SF3, LRIG2,
DDIT4, RPL14, CD53, MERTK, TSKU, PPFIBP1, LY6G5B, FRRS1, CYREN, HIGD2A, PLEKHA2, GALC, TRAPPC14, PIK3CG, DDOST, ZDHHC5, PPP1R10, LINC00520, SORT1, RHCE, PTPRF, FCGR2A, TMBIM6, LRRC8A, RPS19,
FUCA2, CLDN12, TMEM117, NDST1, CASP9, OS9, CD59, SLC25A37, C11orf24, CALU, PCDHGA5, TXNDC12, USP20, ID3, TMEM43, HGSNAT, XIRP1, KIDINS220, SEC63, CLSTN3, TSPAN31, SQLE, ACP2, SNX9, DPY19L1,
LOC641746, PDIA3P1, CLCN3, PROS1, DOK2, CYB5A, CHAC1, GNS, GAB2, STAT2, NOB1, STAG3L1, LARS2, HSPA8, PYCR2, ADAMTSL4, PSMD1, CCRL2, DYNLL1, SLC43A3, FADS1, LMNB1, HOMER1, ZFYVE27, ARNT2,
RASSF5, HYOU1, PDIA6, LRRC38, LOC100134229, EMC1, TRIM8, C1orf116, GALNT2, TGOLN2, GLB1, TSPYL5, YIPF5, RPS13, CALCOCO1, ENC1, SDC3, CPVL, RNF145, ANKS6, SLC35B2, HSP90AB1, SUSD6, FHDC1, SLC39A8,
CD46, APLP2, TMEM115, CDC42SE1, PLAT, CDCP1, TWIST2, FOSL2, PCNX3, TMED10, MFHAS1, GRAMD1B, FKBP1A, ADGRB2, VANGL2, SURF4, PTTG2, TMEM14B, GPAA1, NOP53, ARRDC4, IER2, LOC728855, DNAJC1, TLN1,
FAM78A, LRP12, TRIM53AP, SNORD26, CHI3L1, FAM20B, GGCX, AKIRIN2, MACF1, CMTM6, UBE2F, PATL1, TESC, FMNL3, ABHD16A, SLC2A14, MANBA, SZT2, LYZ, PLOD3, IFI6, MT1H, GYPE, SLC39A7, PPIC,
IL10RA, SNRPD1, FN1, BMP6, PTDSS1, MICAL2, SLAMF7, OR10G9, RPL22, PLOD1, EXT2, HSP90AB3P, GLIPR1, LOC148413, FAXDC2, EDEM3, GPAT3, SNORA13, SNORD30, TTC7A, SFPQ, RPS25, NCSTN, TBL2, CREB3L2,
TAC3, SUSD1, TM7SF2, ATG2A, TAL1, SLC1A4, OR5E1P, BSDC1, LOC650368, MOB3C, SNORD96A, RYBP, OSMR, PGA5, SNORD45A, TIMP4, C6orf47, TPP1, RELL1, STARD7, LOC144571, RSRP1, HVCN1, ADAM19, LOC100129345,
GANAB, SLC12A2, NT5DC2, SPTBN1, SRPRB, SLC29A3, LMAN2L, ADRB2, GGT1, SLC7A1, KIAA0319L, CD52, ALDH18A1, MARS1, HCG18, WDR54, TMEM127, GEMIN8, SDHA, SLC7A8, UGCG, RPN1, ALG2, ST3GAL1, DERL1,
DNAJB11, PLXND1, ATF6B, REEP4, TXLNA, SLC30A5, DDR1, SPTLC2, ASIC1, ADAM9, PRCP, HMGA1, SLC30A3, SPCS2, NCKAP1L, PIK3C2B, ASAH1, SNORD51, RPL39, ATF4, FLJ23867, SLC66A1, SLC22A1, CD47, COPA,
SPCS3, LOC92973, ABL1, NOP14-AS1, SNX33, SLC41A1, BCAT1, SIAE, HBG2, ARAP1, GPS2, PTCH1, LIPH, ACSL1, TEP1, SERINC1, EZR, AGTRAP, RBM14, EGR1, TMEM138, ARRB1, HS2ST1, ATP2B4
